# Htt-N171-82Q Changed Genes In Rat Striatal Neurons GSE1918

Organism: Mus musculus
Source: Enrichr library HDSigDB Mouse 2021
Set type: gene signatures collected for Huntington's disease research
Resource: https://www.hdinhd.org/

Genes (438):
Hs3st2, Akap5, Cd47, Baiap2, Serpini1, Igsf1, Eno2, Pdzrn3, Kcnc2, Cadps2, Dyrk1a, Pgm2l1, Iqsec1, Rasd2, Olfm1, Magi3, Nr4a3, Slc7a3, Timm10b, Lmo7, Cox16, Camkv, Nqo1, Sf3b1, Nxph1,
Pcp4l1, Synj1, Nubp2, Stk32c, Tnik, Inpp4b, Matk, Nudt4, Ski, Kmt2e, Slc24a3, Elmod1, Prkcb, Hspb1, Srsf9, Ppm1l, Camk2b, Apba2, Amigo2, Sema6d, Maob, Dlgap1, Pmvk, Gpr88, Cebpd,
Camkmt, Aatf, Kcnj4, Abcg1, Cks2, Pde10a, Cited2, Limch1, Trpc4, Tmem176b, Gabra5, Nnat, Frmd8, Lamb1, Hrh3, Dclk1, Insig1, Nfib, Nsf, Lratd1, Lzts1, Meis2, Npr2, Raph1, Calb1,
Ptpn5, Stmn4, Oxct1, Bambi, Vim, Ppp3ca, Slc22a3, Rbfox3, Rasl11b, Sec13, Kcnd3, Plxnc1, Herc1, Nos1ap, Asic2, Egr1, Slc13a3, Usp2, Gpatch8, Rab3b, Vezf1, Camk2a, Mmd, Ywhah, Cnksr2,
Prdx6, Cplx1, H2aj, Stk3, Wipf3, Dusp6, Patj, Papolb, Pygm, Septin6, Atp2b2, Hspa1b, Reep6, Cadps, Ccnc, Asph, Ryr2, Olfm3, Glcci1, Papss2, Ramp2, Smarca4, Pitpnm2, Thra, Grp,
Gucy1a1, Tnfrsf1a, Ddn, Atp1b1, Prkce, Slc1a1, Gatad1, Tmem176a, Ptprf, Brinp1, Mapk10, Plat, Gas6, Ago2, Tmod2, Rbp1, Ank3, Peli1, Sh3kbp1, Cdk5rap2, Lgals1, Rgs4, Sst, Ptma, Wdfy1,
Kcnd2, Gdf10, Cartpt, Pdlim7, Ttr, Synpr, Tcf4, Rab14, Itpr1, Sgk1, Veph1, Igf1, Lrp10, Sparc, Lhfpl2, Fndc1, Ptrhd1, Ntrk2, Mgll, Lix1l, Pgbd5, Nexn, Mtfp1, Yipf4, Syndig1,
Col4a1, U2surp, Prr13, Pmp22, Ets2, Arpp21, Eif2b5, Lpl, Stmn1, Gsk3b, Slc25a22, Cort, Sphkap, Fam174c, Zranb2, Rasd1, Gria2, Cnr1, Lingo2, Nrsn1, Htra1, Penk, Sin3b, Nrgn, F3,
Ppp1r1b, S100a13, Cbarp, Neu2, Paxbp1, Serping1, Basp1, Hopx, Tle2, Srpk2, Gad2, Akap7, Anxa5, Cpeb1, Glra2, C1qtnf4, Spock2, Alcam, Sipa1l1, Nrbp2, Pde4b, Hmox1, Suv39h1, Tspan5, Cracdl,
Mat2b, Atxn7l3b, Mbp, Atp2a2, Acy1, Fmc1, Nol3, Dpy19l1, Ccn2, Gnao1, Fhl2, Cd200, Tcta, Nsg2, Tcap, Kcnc1, Crym, Gpnmb, Negr1, Oaf, Plcl1, Tmeff1, Ccnb1, Hspa1a, Pcp4,
Chn1, Sfxn5, Ddah1, Ddx6, Papola, Prss23, Pip4k2a, Antkmt, Asns, Mef2c, Bzw2, Got1, Slc24a2, Ntm, Kcnip2, Dpm1, Gosr1, Gpr155, Nefl, Plcb1, Rasgrf1, Nrxn3, Nrxn1, Arid4a, Gjb2,
Hip1, Sytl2, Lmo4, Dhx36, Cdo1, Metrn, Pvalb, Cd9, Opcml, Lynx1, Cox6a2, Ngef, Scn7a, Tmbim1, Mkln1, Cds1, Myo5a, Enc1, Pdpk1, Gng7, Lingo1, Scn3b, Cdkn1a, Nfia, Hs3st1,
Arhgef9, Nr3c2, Nes, Sv2b, Laptm4b, S100a4, Apobec1, Klhl13, Ncald, Plagl1, Ina, Dgkz, Vgf, Fndc3b, Ackr3, Dusp1, Cerk, Nfix, Slc12a5, Celf4, Fam20c, Cp, Nfyc, Cdh22, Igfbp2,
Myo5b, Nmt1, Ryr3, Actr2, Crtac1, Pdpn, Actn2, Son, Gpr6, Ifitm1, Gad1, Msrb1, Myh10, Cdc42se2, Pacsin1, Ccni, Glmn, Cacnb2, Vps37a, Sptbn1, Myt1l, Trib2, Gria3, Sstr1, App,
Pdzd11, Kcns3, Syn2, Nfat5, Desi2, Pcdha10, Pmepa1, Drd1, Ivns1abp, Npy, Trpc3, Pnoc, Ttc7b, Adarb1, Eif5, Sla, Mthfd1l, Rtn4rl1, Kcna1, Tpbg, Slc38a3, Snca, Lnx1, Atp2b1, Gda,
Sv2a, Gucy1b1, Prkar2b, Septin9, Cdk19, Exoc7, Ntng1, Cxxc5, Nell1, Efhd1, Slc39a10, Nedd4, Plcxd3, Prepl, Aldh1a7, Scn3a, Anxa1, Scn1a, Sorcs3, Pthlh, Ypel4, Cpxm1, Trio, S100a10, Htr2c,
Rapgef5, Sorcs2, Cldn11, Bcr, Igfbp7, Acat1, Gas7, Atrnl1, Rgs2, Timp1, Dock9, Grm3, Slco1c1, Reln, Rcan2, Pde2a, Ifitm2, Rab15, Vldlr, Necab2, Cdh2, H2ac19, Slc16a1, Sc5d, Vsnl1,
Nptx1, Fam114a1, Zfp91, Plk2, Epha4, Ptprd, A2m, Ddrgk1, Camk2g, Kras, Cdh13, Gadd45a, Foxp1

Study: GSE1918
